CPC006 MCF7 6H-pac 1-10.0
Homo sapiens, Enrichr library LINCS L1000 Chem Pert

Set type: genes differentially expressed after treatment with a drug or compound
Resource: https://clue.io/

Up-regulated or higher (51):
GATA3, ADRA1A, GADD45B, GRN, ERAL1, BRAP, AASS, COLGALT2, FLJ42627, CREBBP, EIF3M, CREBZF, NKAPD1, EPS8L2, CNPPD1, FAIM, PSMB8, CDC42EP1, BIRC2, ADAMTS8, TOP2A, PDGFRA, NOP14-AS1, ADA, ZC3H7B,
UTP25, PTN, DCK, STIMATE, TANK, C19orf53, GHR, JMJD7, CBLL1, GTF2H3, CD47, IFT122, ADH5, RFX5, KIR2DS5, TLCD3A, GTPBP1, KIRREL1, HS3ST3A1, ABCA4, BCL2L13, ACVR1, APC2, DPYSL4, CEP76,
ATP6V1E1

Down-regulated or lower (21):
AGL, ALOX5AP, ATP2B1, ATP5MJ, CACNA1I, DAXX, EGFR, EID1, GPATCH3, GPRASP3, HROB, LSM14A, MARS1, MTCL1, MYL9, NFIB, NPR2, PRUNE1, RPN1, SRCAP, TFDP1
